Organism: Homo sapiens
Source: Enrichr library SysMyo Muscle Gene Sets
Set type: genes differentially expressed in disease samples or models against controls
Resource: http://sys-myo.rhcloud.com/

Up-regulated or higher (10):
- MYH8 (myosin heavy chain 8)
- EFCAB7 (EF-hand calcium binding domain 7)
- PLAG1 (PLAG1 zinc finger)
- RP11-309L24.4
- LMO3 (LIM domain only 3)
- LINC01354 (long independently transcribed non-coding RNA 1354)
- UNC13C (unc-13 homolog C)
- KRTAP19-3 (keratin associated protein 19-3)
- PXDNL (peroxidasin like)
- AREG (amphiregulin)

Gene set: MGS529 Human male vast lat old age84y v young age21y GSE28422
Study: GSE28422
